METTL2A
Homo sapiens, CM4AI KOLF21J CRISPRi Gene Perturbation Atlas, Harmonizome

Up-regulated genes (232):
NFILZ, MRLN, MGAM2, C8orf74, SSX1, IL12RB1, FGF7, RTBDN, SEPTIN14, HSPA1A, AFM, PCDHGC4, UQCC6, OPRL1, RGS4, ST8SIA6, TMEM40, TMOD1, TMEM256, SPOCK2, FAM53B, C18orf63, UCN, OOSP1, OR4D2,
ATP5F1A, DNAJC5B, ANXA9, PCDHGA7, F13A1, AZGP1, GSTA1, DUOX1, CREB3L3, CBLN3, OSR2, PRDM13, LAIR1, PTX3, GMNC, INSYN1, CD1C, SMPD1, STAB1, MYF6, MRPL9, RFTN2, ZNF648, LPAR5, EEF1B2,
FUCA2, SFTA2, DDX49, REG4, DLX3, COX6A2, ANGPTL3, PRRX1, H3-7, SRGN, OTOP3, MORN5, CCP110, DYNAP, SMCO3, MARCKSL1, HEY2, KLK14, ALDH16A1, NANOS3, ACOD1, SHLD3, CMTM2, DNAI7, CIMAP1D,
TBXT, RFPL2, IRX1, TPBGL, IFNE, RPE65, MAB21L3, GASK1B, IRF8, TYR, MPP4, C1QTNF9, CERKL, TRIM50, CRKL, SUSD2, GNG8, RAX, TLR9, TMEM272, MAJIN, PIK3R6, UBE2U, APOE, SLC30A2,
SH2D1A, VSIR, CCN4, CD14, MYH13, SLC46A3, THPO, DENND6B, PCDH8, ACP7, FGFBP1, DDX18, RPS3A, TYRO3, SPOCD1, ZNF20, MGP, OSBPL11, IRX4, CD34, TDO2, SLC8A1, SELENON, MORC1, NDUFB3,
MRPS16, WFDC13, NOXO1, TCP11, ACER1, HUWE1, SCRT1, GABRA6, SAMM50, SLAMF6, SLC5A7, TMEM215, STRA8, REN, MMP10, CGB7, CLCNKA, GPRC5D, TMIGD2, PSMB1, GPR161, TNS2, ITK, CFAP100, MESP1,
RAG1, HEPN1, GJB4, MCRS1, CXorf38, CD8B2, GRAP2, CHST7, GIPC3, CTXND1, NTSR2, MYLK2, SLCO1C1, SLC19A2, CARNS1, HES3, RPL22, AIRE, DUSP29, SHH, RASAL3, HK3, PTGS2, SLC26A9, RPS6KA4,
RNF5, GREM1, MCRIP2, NPIPB2, STXBP2, GARIN1A, FKBP5, ALDH8A1, DNAI1, ZAR1, HNF4A, SOWAHB, ZNF541, IL5RA, HPGDS, CLDN2, ETV3L, NT5DC4, CCDC177, CLRN2, TM4SF20, TMPPE, H2BW2, GATA6, RPL35A,
LHX1, RGS21, SLC6A20, SLC2A7, SLC39A2, SURF1, CHRM1, PYGO1, SECISBP2, CXCR6, H3C7, CAPN14, CLEC18C, H1-0, DAO, NWD1, ELL2, H2BC13, GPR21, DEFB134, ZSWIM2, CCDC102B, CEACAM21, NLRP12, PSORS1C2,
AGMO, ATP5PF, CYLC1, PRR15, ZCCHC12, RNF24, SOAT2
